Set: Diphenhydramine_HepG2/C3A
Species: Homo sapiens
Database: Harmonizome dataset Tahoe Therapeutics Tahoe 100M Perturbation Atlas
Description: Diphenhydramine perturbation in HepG2/C3A cell line (Tahoe Therapeutics)
Set type: drug perturbation
Association: gene-drug perturbation associations by differential expression of gene following drug perturbation
Measurement: gene expression by RNA-seq

Increased expression (100):
AKAP12 ERRFI1 SERPINA1 HSP90AB1 SPTBN1 EEF2 VEGFA PLOD2 SERPINE1 DDIT4 DSPP PLIN2 ENO1 PCBP2 FTH1 HSP90AA1 MT2A TF RPS2 PPP1R15A RPS3 BNIP3 HIVEP2 HNRNPA1 RPL3
SRRM1 LDHA RPL37A TNS1 RPS12 SFTPA2 ACSL5 BHLHE40 INSIG2 BNIP3L ARRDC3 HNRNPU RPL11 ATP1A4 EIF4B B2M EIF3A CTSB NPM1 ORM1 CCNL1 ADM DNAJC5 HOOK2 RACK1
P4HA1 IGFBP3 PDIA6 SRRM2 NFE2L1 RPS17 ITGB1 ZFP36L1 ZFP36 RPS7 RBPJ FHIP1A TOP1 HMGA1 DTNA CPE YTHDC1 KIF5B SET TCIM YBX1 RPL26 TPM3 SLC41A2 KDM3A
RPS18 TNFAIP3 UBA6 APOA1 CALR RBM17 APLP2 UACA STC2 EEF1A1 EIF1 MYO6 NGLY1 EFNA1 SDF4 IWS1 XPO1 KTN1 TMF1 CCL20 HSPD1 CSDE1 RNMT HELZ MXI1

Decreased expression (100):
- APOB (apolipoprotein B)
- FN1 (fibronectin 1)
- PLCB1 (phospholipase C beta 1)
- NKD1 (NKD inhibitor of Wnt signaling pathway 1)
- GPC6 (glypican 6)
- TPT1 (tumor protein, translationally-controlled 1)
- FNDC3B (fibronectin type III domain containing 3B)
- LRMDA (leucine rich melanocyte differentiation associated)
- GAPDH (glyceraldehyde-3-phosphate dehydrogenase)
- MAML2 (mastermind like transcriptional coactivator 2)
- ITPR2 (inositol 1,4,5-trisphosphate receptor type 2)
- NPAS2 (neuronal PAS domain protein 2)
- TM4SF1 (transmembrane 4 L six family member 1)
- ACSL4 (acyl-CoA synthetase long chain family member 4)
- EHBP1 (EH domain binding protein 1)
- GPC3 (glypican 3)
- ITGA2 (integrin subunit alpha 2)
- A2M (alpha-2-macroglobulin)
- ROBO1 (roundabout guidance receptor 1)
- RERE (arginine-glutamic acid dipeptide repeats)
- IGF2 (insulin like growth factor 2)
- MBNL3 (muscleblind like splicing regulator 3)
- SNTB1 (syntrophin beta 1)
- SLC38A2 (solute carrier family 38 member 2)
- ZMYND8 (zinc finger MYND-type containing 8)
- ITGAV (integrin subunit alpha V)
- PTCHD4 (patched domain containing 4)
- ACTN4 (actinin alpha 4)
- ZBTB20 (zinc finger and BTB domain containing 20)
- FARP1 (FERM, ARH/RhoGEF and pleckstrin domain protein 1)
- IGF1R (insulin like growth factor 1 receptor)
- DNAH17 (dynein axonemal heavy chain 17)
- UBE2D2 (ubiquitin conjugating enzyme E2 D2)
- DOCK4 (dedicator of cytokinesis 4)
- LRRTM4 (leucine rich repeat transmembrane neuronal 4)
- IGFBP1 (insulin like growth factor binding protein 1)
- EXT1 (exostosin glycosyltransferase 1)
- EML4 (EMAP like 4)
- ATXN1 (ataxin 1)
- ROCK2 (Rho associated coiled-coil containing protein kinase 2)
- TMEM123 (transmembrane protein 123)
- ABTB3 (ankyrin repeat and BTB domain containing 3)
- TNFSF14 (TNF superfamily member 14)
- SCD (stearoyl-CoA desaturase)
- VCL (vinculin)
- MAN1A1 (mannosidase alpha class 1A member 1)
- RBM39 (RNA binding motif protein 39)
- SERPINA3 (serpin family A member 3)
- ARL5A (ARF like GTPase 5A)
- SVIL (supervillin)
- SOX5 (SRY-box transcription factor 5)
- OSMR (oncostatin M receptor)
- NRIP1 (nuclear receptor interacting protein 1)
- IMMP2L (inner mitochondrial membrane peptidase subunit 2)
- PARD3 (par-3 family cell polarity regulator)
- RPS24 (ribosomal protein S24)
- GPAM (glycerol-3-phosphate acyltransferase, mitochondrial)
- STAU1 (staufen double-stranded RNA binding protein 1)
- SLC6A14 (solute carrier family 6 member 14)
- JMJD1C (jumonji domain containing 1C)
- TRIM26 (tripartite motif containing 26)
- TNS3 (tensin 3)
- EGR1 (early growth response 1)
- ZNF644 (zinc finger protein 644)
- PTPRK (protein tyrosine phosphatase receptor type K)
- FBF1 (Fas binding factor 1)
- NCOA7 (nuclear receptor coactivator 7)
- DDX5 (DEAD-box helicase 5)
- PTPRM (protein tyrosine phosphatase receptor type M)
- HS2ST1 (heparan sulfate 2-O-sulfotransferase 1)
- GNB1 (G protein subunit beta 1)
- VPS54 (VPS54 subunit of GARP complex)
- GMDS (GDP-mannose 4,6-dehydratase)
- FAM135A (family with sequence similarity 135 member A)
- TGFBR2 (transforming growth factor beta receptor 2)
- BIRC6 (baculoviral IAP repeat containing 6)
- TGFBI (transforming growth factor beta induced)
- TAS2R14 (taste 2 receptor member 14)
- FRMD5 (FERM domain containing 5)
- LOC112694756 (uncharaterized LOC112694756)
- SYN3 (synapsin III)
- SPATS2L (spermatogenesis associated serine rich 2 like)
- BMPR2 (bone morphogenetic protein receptor type 2)
- BPTF (bromodomain PHD finger transcription factor)
- CNKSR3 (CNKSR family member 3)
- IER3 (immediate early response 3)
- GNAS (GNAS complex locus)
- SOD2 (superoxide dismutase 2)
- PTP4A1 (protein tyrosine phosphatase 4A1)
- ARID1B (AT-rich interaction domain 1B)
- FOXP1 (forkhead box P1)
- MBD5 (methyl-CpG binding domain protein 5)
- CHST15 (carbohydrate sulfotransferase 15)
- EIF4G3 (eukaryotic translation initiation factor 4 gamma 3)
- KIAA1217 (KIAA1217)
- C3 (complement C3)
- RNF213 (ring finger protein 213)
- RALY (RALY heterogeneous nuclear ribonucleoprotein)
- DOCK5 (dedicator of cytokinesis 5)
- MAGI2 (membrane associated guanylate kinase, WW and PDZ domain containing 2)
